Organism: Homo sapiens
Source: CM4AI KOLF21J CRISPRi Gene Perturbation Atlas, Harmonizome

Up-regulated genes (217):
ACRBP ADAM18 ADGRG3 ADGRG5 ADRB3 AKR7L AMN ANGPTL8 ANKS4B ARL14EPL ASB12 ATL3 BHLHE40 BOLA3 BTLA BTN1A1 C11orf87 C7 C9orf152 CATSPER3 CBX8 CC2D2B CCDC27 CCDC38 CCL27
CCNO CCR9 CDCP1 CEP78 CFAP157 CFAP57 CFAP65 CFAP92 CFHR3 CHRM4 CHRNA1 CIDEA CKMT1B CLDN34 CLUL1 COL11A2 COX6C CRACDL CRYAA CRYM CTSS CTSW CX3CR1 CYP2C8 CYP2F1
DCT DHRS9 DLL4 DMP1 DNAJC12 ECM2 EGFLAM ETV3L F7 FAM216A FATE1 FBXL14 FMO3 GCGR GDF10 GH1 GJC2 GNAS GNG5B GOLGA6A GOLGA6L4 GPAT2 GPBAR1 GPR52 GPRC6A
GRM6 H1-6 HAO2 HAPLN1 HCRT HLA-G HMGB1 HS3ST6 IL16 IL17REL ISG20L2 ITK ITLN2 KATNA1 KAZN KCNA5 KCNJ5 KCNK7 KIF15 LHX2 LOC124900192 LPA LRRC3 LY96 MAGEB17
MAS1 MATN1 MBD4 MBD6 MCIDAS MED6 MISP MMD2 MORN5 MS4A14 MST1 MYOG NDRG1 NFE2 NIPSNAP3B NMUR1 NOG NPR3 NR2F2 NUTM2A OLAH OR10G3 OR2A1 OR2A7 OR2B6
OR51Q1 OR6N1 OTC P2RX7 P2RY2 PAG1 PBOV1 PCBD1 PCDHA4 PCDHGB2 PCMT1 PDCD1 PDZRN4 PECAM1 PER2 PHOSPHO1 PIERCE2 PLA2G10 PLEK2 POF1B PON1 PROC PRODH2 PRSS21 PRSS36
PRXL2A PSMD13 PTPRC PXT1 RAET1E RBM28 RBP4 RFPL2 RGS11 RMP24 RNASE4 RPL41 RPL6 RPRML RPS10 SAMD5 SAP18 SCML4 SHCBP1L SIM1 SKOR2 SLC16A11 SLC17A6 SLC2A2 SLC2A5
SLC8A3 SMIM35 SOX18 SP140L SPHK1 SPINK6 ST18 STAP1 TAGAP TAS2R46 TBCB TBX18 TICRR TIGD3 TLR1 TM4SF20 TMEM132E TMEM190 TMEM31 TMIGD2 TMPRSS11F TMPRSS4 TNFRSF9 TSPAN32 TSPAN8
UBA7 UPB1 UROC1 USP30 USP35 VWA7 WNT1 WNT2 ZCCHC18 ZIC4 ZNF233 ZNF385A ZNF396 ZNF562 ZNF789 ZNF816 ZSWIM9

Silenced gene: GOLGA8A
